Formestane
Homo sapiens, Harmonizome dataset DeepCoverMOA Drug Mechanisms of Action

Link: https://pubchem.ncbi.nlm.nih.gov/compound/11273
Set type: drug perturbation
Association: gene-small molecule associations by differential expression of gene following small molecule perturbation
Measurement: protein expression by mass spectrometry

High expression (100):
DMD, MAGEF1, KMT2B, PTTG1, PSRC1, CCNB1, PCLAF, LMLN, CDC20, MYO15A, PLK1, UBE2C, RRM2, HMGCS1, CCNB2, CCNA1, TOP2A, BUB1, CDC6, DLGAP5, ANLN, CLSPN, CCNA2, SACK1D, SHCBP1,
TK1, CDCA2, KPNA2, FBXO5, ZNF445, RAD54B, NR1D2, SYN2, RAD51AP1, ANKRD36, KNSTRN, SKP2, AURKA, CDKN3, TRIM29, PBK, THAP9, TTLL4, COL17A1, DTL, GVINP1, CAPN6, KIF20A, SPDL1, BLOC1S5,
LRR1, SYNE1, NR4A1, EXO1, TYRO3, SUV39H1, SCARA3, IFITM3, MCM10, TSPAN3, FAM111B, MIS18BP1, DNA2, TTK, DEPDC1B, GTSE1, ESPL1, KIF22, AURKB, PRR11, FAAH2, CDCA8, UBE2T, DONSON, SQLE,
UHRF1, HMMR, FBN3, CCNE2, NEK2, RAD54L, ARHGAP11A, SAPCD2, GMNN, CDC25B, ASPM, KNL1, FDFT1, MYBL2, KIF20B, CENPE, SGO2, CDCA5, TPX2, WDR76, CEP55, WEE1, KIF2C, RAD51, IDI1

Low expression (100):
- VGF (VGF nerve growth factor inducible)
- PIP (prolactin induced protein)
- GDF15 (growth differentiation factor 15)
- CES2 (carboxylesterase 2)
- INHBA (inhibin subunit beta A)
- SLC44A2 (solute carrier family 44 member 2 (CTL2 blood group))
- ANO8 (anoctamin 8)
- PSAP (prosaposin)
- DDIT4 (DNA damage inducible transcript 4)
- TMEM64 (transmembrane protein 64)
- AKR1C2 (aldo-keto reductase family 1 member C2)
- GLRX (glutaredoxin)
- TMC4 (transmembrane channel like 4)
- TMSB10 (thymosin beta 10)
- SUCO (SUN domain containing ossification factor)
- C18orf32 (chromosome 18 open reading frame 32)
- TMEM219 (transmembrane protein 219)
- GBA1 (glucosylceramidase beta 1)
- JOSD1 (Josephin domain containing 1)
- ZBTB44 (zinc finger and BTB domain containing 44)
- TWF1 (twinfilin actin binding protein 1)
- SLC16A6 (solute carrier family 16 member 6)
- RNF126 (ring finger protein 126)
- COA4 (cytochrome c oxidase assembly factor 4 homolog)
- GALNT6 (polypeptide N-acetylgalactosaminyltransferase 6)
- TMC7 (transmembrane channel like 7)
- PGPEP1 (pyroglutamyl-peptidase I)
- CDKN1B (cyclin dependent kinase inhibitor 1B)
- PLEKHG1 (pleckstrin homology and RhoGEF domain containing G1)
- S100A14 (S100 calcium binding protein A14)
- FBXL20 (F-box and leucine rich repeat protein 20)
- UQCRB (ubiquinol-cytochrome c reductase binding protein)
- MED29 (mediator complex subunit 29)
- KPTN (kaptin, actin binding protein)
- ADIRF (adipogenesis regulatory factor)
- SDHAF4 (succinate dehydrogenase complex assembly factor 4)
- SLC7A11 (solute carrier family 7 member 11)
- MAP1B (microtubule associated protein 1B)
- F2 (coagulation factor II, thrombin)
- TEP1 (telomerase associated protein 1)
- CGRRF1 (cell growth regulator with ring finger domain 1)
- ATP5PF (ATP synthase peripheral stalk subunit F6)
- SLC67A1 (solute carrier family 67 member 1)
- SOS2 (SOS Ras/Rho guanine nucleotide exchange factor 2)
- ZNF296 (zinc finger protein 296)
- MXRA7 (matrix remodeling associated 7)
- TBC1D25 (TBC1 domain family member 25)
- AMACR (alpha-methylacyl-CoA racemase)
- S100A6 (S100 calcium binding protein A6)
- COA6 (cytochrome c oxidase assembly factor 6)
- PCDH1 (protocadherin 1)
- PLCD1 (phospholipase C delta 1)
- PSMC1 (proteasome 26S subunit, ATPase 1)
- PLA2G12A (phospholipase A2 group XIIA)
- FUT1 (fucosyltransferase 1 (H blood group))
- RNASE4 (ribonuclease A family member 4)
- RBKS (ribokinase)
- RNF146 (ring finger protein 146)
- ERH (ERH mRNA splicing and mitosis factor)
- PFDN1 (prefoldin subunit 1)
- ADAMTS7 (ADAM metallopeptidase with thrombospondin type 1 motif 7)
- ERICH5 (glutamate rich 5)
- TSKU (tsukushi, small leucine rich proteoglycan)
- ITGB1 (integrin subunit beta 1)
- CRISPLD2 (cysteine rich secretory protein LCCL domain containing 2)
- PRKAA2 (protein kinase AMP-activated catalytic subunit alpha 2)
- TOMM5 (translocase of outer mitochondrial membrane 5)
- CTSL (cathepsin L)
- SLC43A2 (solute carrier family 43 member 2)
- TMEM184A (transmembrane protein 184A)
- RABAC1 (Rab acceptor 1)
- IRF9 (interferon regulatory factor 9)
- FXN (frataxin)
- ENTPD7 (ectonucleoside triphosphate diphosphohydrolase 7)
- NIPA1 (NIPA magnesium transporter 1)
- IGSF8 (immunoglobulin superfamily member 8)
- C1QTNF3 (C1q and TNF related 3)
- LGALS3 (galectin 3)
- LAMB2 (laminin subunit beta 2)
- PPP1R14C (protein phosphatase 1 regulatory inhibitor subunit 14C)
- TMEM168 (transmembrane protein 168)
- TOR1A (torsin family 1 member A)
- SHFL (shiftless antiviral inhibitor of ribosomal frameshifting)
- MED30 (mediator complex subunit 30)
- PCBD2 (pterin-4 alpha-carbinolamine dehydratase 2)
- PCBD1 (pterin-4 alpha-carbinolamine dehydratase 1)
- TP53I3 (tumor protein p53 inducible protein 3)
- METTL25 (methyltransferase like 25)
- HSP90AB4P (heat shock protein 90 alpha family class B member 4, pseudogene)
- SYT17 (synaptotagmin 17)
- ZYX (zyxin)
- PSME1 (proteasome activator subunit 1)
- GGACT (gamma-glutamylamine cyclotransferase)
- NIPSNAP3A (nipsnap homolog 3A)
- BANF1 (barrier to autointegration nuclear assembly factor 1)
- TIMP3 (TIMP metallopeptidase inhibitor 3)
- CASP9 (caspase 9)
- CBR1 (carbonyl reductase 1)
- COQ8A (coenzyme Q8A)
- FTH1 (ferritin heavy chain 1)
